Perturbed factor: ZIC2 (DataSet_01_121)
Organism: Homo sapiens
Source: KnockTF
Method: differential expression after knockdown or knockout of a transcription factor or cofactor; direction is not given

Most changed genes, in the source's order (500):
EGR1, TRH, FLJ13439, FAM170B, MAFF, TIFAB, TMEM88, GAS6-DT, CCL26, NPNT, LOC730159, IL33R, CYP1A1, KCNMB4, EGR4, FOLH1B, CREB5, CHRNA2, NR1D1, FCGR2B, DUOX2, ATF3, CAMK1, ULK4, SLC22A8,
PPP1R15A, MYOM1, ZNF648, PATL2, UCHL1, CD9, NEUROD1, DDIT3, ZNF556, DDAH1, ANKRD13A, GADD45B, CXCL10, SNORA77, KRTAP21-2, SLC3A1, ZNF474, KCTD11, TBC1D30, PER1, CPA4, SOX2-OT, ARPIN, PDE1C, RBM15B,
HES2, FREY1, FOSB, STON1, FRG2C, ANO1, EDN2, PALM2AKAP2, SLC17A1, DNAI4, LOC728853, UROC1, CYTH3, PTPRZ1, NEURL3, RNF213, COMMD10, CD300LD-AS1, GARIN6, HDX, RFPL4A, KIAA0408, LINC00852, CACNA1F, SLC3A2,
VGF, TKTL1, TENT5B, BCO2, DCDC2B, SGMS2, ATG4D, HMSD, ROPN1L, FOS, IFIT2, CASP1, LXN, FBXW10, NGFR, SPINT3, CREBRF, PXT1, LUZP2, DRAM1, KCNA1, COL21A1, UBASH3B, SCG5, CFAP263,
MIR7-3HG, DDIT4, PRKG2, LOC100134368, ADIG, HAS3, CFAP161, CRTAP, OR5AC2, RIMKLB, BAALC, AFF2, NUAK2, ATF1, LOC375190, RSAD2, LHX2, KLF10, IRGM, LCAT, AQP3, CFAP77, AP2A2, QTRT1, F11,
TCP11L2, C9, EFCAB6, FAM181B, CFAP45, TRIM29, ZIC2, CTSB, TNFRSF12A, AIDA, ST8SIA5, MYB, TMPRSS4, PLAT, UACA, TBC1D5, ANKRD19P, CHIC2, CNKSR3, TM9SF3, MAGEA9, DUSP1, UGT3A2, LOC440900, SLC41A1,
LOC729082, UOX, NOTO, MYH7B, ADAM6, LOC283922, GPR37, SLC7A11, PRDM1, SESN2, SMIM14, CCN2, SOWAHD, HES7, LOC90246, SSR4P1, MTCL3, NFYA, RASL11A, CLYBL, AKAP12, TINCR, VSTM1, WIPF1, SYNE3,
ARRDC4, WBP1L, ABHD10, E2F2, NNMT, TMEM65, AMBN, RNASE6, DRC3, CCDC146, TMEM158, BARHL1, TTC27, FZD5, LUM, SEZ6L, PGM2L1, C22orf23, HSF5, MB21D2, CSRNP1, ADAMTS16, PDGFRA, KIZ, ADGRV1,
DNAH2, LOC100129534, LOC284023, ODAD3, FFAR2, KLHL2, VN1R1, ZBTB9, GAL3ST1, WDFY1, HOXC11, BSN, SLFN12L, TPD52L1, DBX1, FOXI1, BMP2, NSUN6, RSPH1, ERCC6, EPCAM, IRF1, ZBTB41, EPHA1, PCDHA8,
WSCD1, PAGE2, LYPD6, VGLL2, FGF2, CALR3, ZBTB26, GADD45A, PPEF1, DENND4A, NPAS1, MAP2K3, RELB, KCNJ8, RASSF1, ADD2, NSG2, CUBN, XKR7, TCHH, TNFAIP3, SPATA33, FBXL13, IMMP2L, LCT,
PPP4R4, LAMB3, CCN5, S1PR4, TNFRSF10B, NAT16, ITM2A, MGARP, PYROXD2, SURF6, MYOM3, HOXA13, AP3B2, OLFML3, OR13J1, CCDC181, GLRA1, GEM, AQP7P1, LOC401431, MEI1, CYP4Z2P, ZBTB10, INHA, BBC3,
ALPK1, ASB15, AP1S3, RBM24, TRPM4, LPGAT1, SNHG12, SWAP70, NGB, SFMBT2, TMEM121B, CNKSR1, HBEGF, CLNK, LOC400027, NEK11, ACOT12, CLEC11A, MUM1, TMEM200B, RGS9, KLRG1, LOC728723, TJP1, ITPR1,
THBS4, SGCB, TIPARP, CD7, SERTAD1, FAM78A, CXCR4, SCG2, NLRP14, UBE2V1, BBOF1, RNF157, MPP4, PLAC8L1, CXCL3, CCDC178, NTNG2, UBE2U, SIT1, GTF2E2, C7orf25, IL21R, BMPR2, NOCT, LRRC55,
RCAN1, PDE9A, ADORA2B, PEX7, CPNE1, DDX4, KLHL28, NFU1, ARRDC3, MLX, CLIC6, MSTO1, SGIP1, GRIA2, HIC1, MBD5, CACNA1S, GRAPL, DOK7, LRRC71, ATP6AP1L, HSPBAP1, BDH1, KDM6B, ACO2,
TREML1, AZGP1, AJUBA, FZD8, ALDH1A3, HOXB9, PTPRH, FCGBP, IFIT1, WDR82, ATPAF1, GRAMD1C, CD22, MAPT, DDO, CEMIP2, CCDC144NL, MED21, C20orf173, TENT5A, GOLGA7B, THNSL1, ZMYND10, PAK2, TTC19,
PIH1D2, BBS12, RNASE7, LEMD1, N4BP3, IL2RB, RHPN2, CYP27A1, SMAD9, C19orf18, MID1IP1, SNAI3-AS1, GLRA4, SAMD4A, NDRG1, LOC286135, PRL, TNFSF10, CLEC3B, NALCN, MIR1915HG, SLC44A2, SPP1, STMN3, ARL14,
DEFB115, BTBD1, MYPN, KLLN, BTBD19, CYP2S1, CTRL, LURAP1, SH2D5, LOC100270746, CSKMT, GRAMD2B, USP12, PREPL, DNM3, TIAM2, SYNPO2, LOC339929, HDAC9, EDN1, KIF9, RNF175, UBLCP1, TMEM139, KLF5,
DPY19L4, RIIAD1, ALOXE3, MYCL, MAL2, FLJ26484, ZFP36, NMU, ASPRV1, P2RY2, BCDIN3D, TRIM37, MSI2, NHS, OCLN, KRT12, MPV17L, PHF7, MOSMO, PKP2, TAF12, LOC100128977, PDX1, RRAD, FOSL2,
LOC646214, LAPTM5, TLR2, HSD17B6, LIFR, TTR, IFT52, GNAQ, KCNJ2, ESS2, FOXD2-AS1, DMD, HSPB8, DNAJC12, PIWIL2, RGS20, NMRK1, SPATA4, PVT1, PDGFRB, HES1, ESAM, PNMA1, NRAS, LOC100009676,
OXSM, COQ8B, TAC3, COX8C, PIP4K2B, CCDC42, TNNI2, LOC723809, LOC647310, CARD18, TESC, SGPP1, HSD17B2, LOC728392, MGAM, GLB1L3, TBCEL, POLN, TGFBR3, DUSP6, TRNP1, DSG2, GNA13, BST2, SPA17
